Organism: Homo sapiens
Source: Harmonizome dataset Tahoe Therapeutics Tahoe 100M Perturbation Atlas
Set type: drug perturbation
Association: gene-drug perturbation associations by differential expression of gene following drug perturbation
Measurement: gene expression by RNA-seq

Increased expression (100):
PABPC1, HSPA5, HSP90B1, HSP90AA1, HSP90AB1, HNRNPA2B1, ARRDC3, EEF2, EEF1A1, HNRNPA1, ENO1, TPM3, RPL12, ITGA2, APLP2, HSPA8, ABTB2, NPM1, NDRG1, CANX, CALR, TPT1, YBX1, SQSTM1, RPLP0,
TFPI2, RPS3, PPP1R15A, NAP1L1, EEF1G, RPS12, PCBP2, RPL7, TMSB4X, ATP1B1, GBE1, TACSTD2, SGMS2, SFPQ, FAM13A, NFKB1, PLOD2, ADM, RPL8, TMBIM6, HMGB2, MSN, KRT18, ANXA1, CLIP4,
TJP1, S100A6, MYL6, FHIP1A, BNIP3L, RPL17-C18orf32, LDHA, HUWE1, SON, KIAA1217, MACC1, DCBLD2, BRD2, FOS, LAMC2, NFKBIA, DNAJC5, SPTAN1, P4HA1, TMED9, MGAT5, RAB11FIP1, PDIA4, FTH1, RPS2,
ALCAM, RPL18, SDC4, KRT19, HIVEP2, ELL2, STEAP4, UBC, DSCAM, DTNA, JUN, EIF4A2, PPARD, BIRC3, HDAC9, MAL2, TAGLN2, PRKDC, CTNNB1, ZFP36L1, MLF1, LOC102724023, FHIT, RNF19A, DSPP

Decreased expression (100):
- FTL (ferritin light chain)
- PTMA (prothymosin alpha)
- POTEF (POTE ankyrin domain family member F)
- TMSB10 (thymosin beta 10)
- ACTG1 (actin gamma 1)
- FN1 (fibronectin 1)
- LPP (LIM domain containing preferred translocation partner in lipoma)
- FBXO32 (F-box protein 32)
- CCND1 (cyclin D1)
- LMO7 (LIM domain 7)
- TPM4 (tropomyosin 4)
- YWHAZ (tyrosine 3-monooxygenase/tryptophan 5-monooxygenase activation protein zeta)
- RPL31 (ribosomal protein L31)
- LIMCH1 (LIM and calponin homology domains 1)
- ARID4B (AT-rich interaction domain 4B)
- NPEPPS (aminopeptidase puromycin sensitive)
- PKM (pyruvate kinase M1/2)
- WSB1 (WD repeat and SOCS box containing 1)
- IGFBP3 (insulin like growth factor binding protein 3)
- EXT1 (exostosin glycosyltransferase 1)
- RPLP1 (ribosomal protein lateral stalk subunit P1)
- ERBIN (erbb2 interacting protein)
- ERRFI1 (ERBB receptor feedback inhibitor 1)
- FUT8 (fucosyltransferase 8)
- RBM39 (RNA binding motif protein 39)
- KDM5B (lysine demethylase 5B)
- ZBTB20 (zinc finger and BTB domain containing 20)
- S100A10 (S100 calcium binding protein A10)
- SAMD4A (sterile alpha motif domain containing 4A)
- VIM (vimentin)
- RPL35A (ribosomal protein L35a)
- ABCA1 (ATP binding cassette subfamily A member 1)
- ASH1L (ASH1 like histone lysine methyltransferase)
- HLA-B (major histocompatibility complex, class I, B)
- SMURF2 (SMAD specific E3 ubiquitin protein ligase 2)
- CD2AP (CD2 associated protein)
- GNAS (GNAS complex locus)
- MYO6 (myosin VI)
- TANC2 (tetratricopeptide repeat, ankyrin repeat and coiled-coil containing 2)
- ZFAND3 (zinc finger AN1-type containing 3)
- RASAL2 (RAS protein activator like 2)
- MAP4 (microtubule associated protein 4)
- STRN3 (striatin 3)
- RBM47 (RNA binding motif protein 47)
- RAI14 (retinoic acid induced 14)
- AP3B1 (adaptor related protein complex 3 subunit beta 1)
- CTSD (cathepsin D)
- TMEM123 (transmembrane protein 123)
- TMEM165 (transmembrane protein 165)
- ENO2 (enolase 2)
- UBE2B (ubiquitin conjugating enzyme E2 B)
- RHOA (ras homolog family member A)
- TM4SF1 (transmembrane 4 L six family member 1)
- RPS24 (ribosomal protein S24)
- PDLIM5 (PDZ and LIM domain 5)
- RNF145 (ring finger protein 145)
- FRMD5 (FERM domain containing 5)
- H1-0 (H1.0 linker histone)
- KMT2E (lysine methyltransferase 2E (inactive))
- PTPN12 (protein tyrosine phosphatase non-receptor type 12)
- ITCH (itchy E3 ubiquitin protein ligase)
- NUMB (NUMB endocytic adaptor protein)
- RPS29 (ribosomal protein S29)
- HLA-A (major histocompatibility complex, class I, A)
- OGA (O-GlcNAcase)
- PHLDA2 (pleckstrin homology like domain family A member 2)
- TRIO (trio Rho guanine nucleotide exchange factor)
- CAVIN1 (caveolae associated protein 1)
- EEF1D (eukaryotic translation elongation factor 1 delta)
- KMT2A (lysine methyltransferase 2A)
- TOP1 (DNA topoisomerase I)
- RBPJ (recombination signal binding protein for immunoglobulin kappa J region)
- RPL28 (ribosomal protein L28)
- VDAC1 (voltage dependent anion channel 1)
- UQCRB (ubiquinol-cytochrome c reductase binding protein)
- BMPR2 (bone morphogenetic protein receptor type 2)
- MSI2 (musashi RNA binding protein 2)
- TBL1XR1 (TBL1X/Y related 1)
- RPS23 (ribosomal protein S23)
- SRPK2 (SRSF protein kinase 2)
- BRWD1 (bromodomain and WD repeat domain containing 1)
- MAML2 (mastermind like transcriptional coactivator 2)
- CNOT2 (CCR4-NOT transcription complex subunit 2)
- LAMB3 (laminin subunit beta 3)
- NPC2 (NPC intracellular cholesterol transporter 2)
- ZNF207 (zinc finger protein 207)
- GPRC5A (G protein-coupled receptor class C group 5 member A)
- CUX1 (cut like homeobox 1)
- SLC38A1 (solute carrier family 38 member 1)
- LMAN1 (lectin, mannose binding 1)
- MAP4K5 (mitogen-activated protein kinase kinase kinase kinase 5)
- FBXO34 (F-box protein 34)
- SOX4 (SRY-box transcription factor 4)
- KHDRBS1 (KH RNA binding domain containing, signal transduction associated 1)
- MAP3K13 (mitogen-activated protein kinase kinase kinase 13)
- RICTOR (RPTOR independent companion of MTOR complex 2)
- RNF213 (ring finger protein 213)
- PIAS1 (protein inhibitor of activated STAT 1)
- MICAL3 (microtubule associated monooxygenase, calponin and LIM domain containing 3)
- GCC2 (GRIP and coiled-coil domain containing 2)

Gene set: ML264_NCI-H2347
ML264 perturbation in NCI-H2347 cell line (Tahoe Therapeutics)
